CPD002 MCF7 6H-doxorubicin hydrochloride-10.0
Homo sapiens, Enrichr library LINCS L1000 Chem Pert

Set type: genes differentially expressed after treatment with a drug or compound
Resource: https://clue.io/

Up-regulated or higher (52):
- ID4 (inhibitor of DNA binding 4)
- NOS3 (nitric oxide synthase 3)
- EIF5A (eukaryotic translation initiation factor 5A)
- EEF1B2 (eukaryotic translation elongation factor 1 beta 2)
- PRKCI (protein kinase C iota)
- ZNF83 (zinc finger protein 83)
- ANK2 (ankyrin 2)
- IFNW1 (interferon omega 1)
- KDM4A (lysine demethylase 4A)
- NR4A3 (nuclear receptor subfamily 4 group A member 3)
- AGER (advanced glycosylation end-product specific receptor)
- KCNJ3 (potassium inwardly rectifying channel subfamily J member 3)
- DTNB (dystrobrevin beta)
- PTMA (prothymosin alpha)
- IGF2R (insulin like growth factor 2 receptor)
- RABEPK (Rab9 effector protein with kelch motifs)
- NR3C1 (nuclear receptor subfamily 3 group C member 1)
- TGFBR2 (transforming growth factor beta receptor 2)
- IL22RA1 (interleukin 22 receptor subunit alpha 1)
- PHC1 (polyhomeotic homolog 1)
- TM9SF1 (transmembrane 9 superfamily member 1)
- ERAL1 (Era like 12S mitochondrial rRNA chaperone 1)
- IER3IP1 (immediate early response 3 interacting protein 1)
- ADRA1A (adrenoceptor alpha 1A)
- ARHGAP22 (Rho GTPase activating protein 22)
- ABCC3 (ATP binding cassette subfamily C member 3)
- DPYSL4 (dihydropyrimidinase like 4)
- HBB (hemoglobin subunit beta)
- CD163 (CD163 molecule)
- CYP1A2 (cytochrome P450 family 1 subfamily A member 2)
- IL27RA (interleukin 27 receptor subunit alpha)
- HAX1 (HCLS1 associated protein X-1)
- NR3C2 (nuclear receptor subfamily 3 group C member 2)
- IGFALS (insulin like growth factor binding protein acid labile subunit)
- CLEC7A (C-type lectin domain containing 7A)
- CLN5 (CLN5 lysosomal BMP synthase)
- COCH (cochlin)
- PATJ (PATJ crumbs cell polarity complex component)
- LBP (lipopolysaccharide binding protein)
- PIK3R4 (phosphoinositide-3-kinase regulatory subunit 4)
- ARHGAP19 (Rho GTPase activating protein 19)
- POU3F2 (POU class 3 homeobox 2)
- DLG5 (discs large MAGUK scaffold protein 5)
- PRAMEF11 (PRAME family member 11)
- NTRK2 (neurotrophic receptor tyrosine kinase 2)
- RRN3 (RNA polymerase I transcription factor RRN3)
- MEAK7 (MTOR associated protein MEAK7)
- AK2 (adenylate kinase 2)
- COPS7B (COP9 signalosome subunit 7B)
- IGSF3 (immunoglobulin superfamily member 3)
- HSPG2 (heparan sulfate proteoglycan 2)
- DTX2 (deltex E3 ubiquitin ligase 2)

Down-regulated or lower (123):
KIF14 APRT ABCA5 PHGDH CD4 STAT3 CAMK1G COL9A2 ENPP1 AQP1 CD33 STAT5B CALCA CCNT2 FFAR3 C6orf62 FOXC2 PPP2R5B CCDC40 HEG1 NNT USP14 SPAG7 ATP2C1 CALCOCO1
COPS7A CRB1 IGFBP1 KAT6A ARSD CD6 NREP SLC25A13 COL19A1 TCEA2 OXA1L ICAM3 DAP CPNE3 ACADL HSPH1 CDC14B DBP CCDC33 CD84 FAM13A ANKRD10 SMNDC1 LIPA GYS1
CHD3 BSPRY CASP3 ATP2A3 CRBN MELK IGHM CHI3L1 B4GALT1 DCLK2 CEP135 MAMLD1 SLC25A14 BUB1 ANGPTL2 DIAPH1 AOX1 HADH NALF2 SKIC2 GNPDA1 ARAP2 ABCC2 ADH5 JMJD6
ACTMAP CAPNS1 HEMK1 ALDOC NUSAP1 ARL4D ELK4 APOO CARMIL1 CAPRIN1 HLA-DRA DCAF8 ARHGAP25 CLINT1 ABCF1 EGFR ANXA11 ARID5B ACO2 SORBS3 ZNF586 RPN1 AGK CCHCR1 DTNB
KLHL21 CD3G DSP CYLD IPO13 EZH1 DSN1 TMEM230 ABCA6 CTRL AIPL1 ABLIM1 CBFB EED CELF2 ARHGAP32 MAP2K5 DDX19A CDH10 TCERG1 CCNL1 TMEM97 SQSTM1
